Organism: Homo sapiens
Source: Enrichr library LINCS L1000 Chem Pert
Set type: genes differentially expressed after treatment with a drug or compound
Resource: https://clue.io/

Up-regulated or higher (31):
ADCY9, ALOX5AP, AMACR, ASPH, BCLAF1, BHLHE40, BTF3P11, CACNG4, CACNG5, CRISP1, CRY2, DCTD, DSG2, FEZ2, FOXC2, GRID2, HESX1, HNF4G, HNRNPM, IPO9, ITGB5, ITGB6, JPT2, PECR, PIGH,
PLXNA1, PTK2B, RAB11B, SLC27A3, SNCA, ZNF10

Down-regulated or lower (11):
- BCAR3 (BCAR3 adaptor protein, NSP family member)
- CDK10 (cyclin dependent kinase 10)
- CHD3 (chromodomain helicase DNA binding protein 3)
- JMJD6 (jumonji domain containing 6, arginine demethylase and lysine hydroxylase)
- KNG1 (kininogen 1)
- MAP2K2 (mitogen-activated protein kinase kinase 2)
- MTMR7 (myotubularin related protein 7)
- RAB31 (RAB31, member RAS oncogene family)
- ZNHIT3 (zinc finger HIT-type containing 3)
- ZSCAN18 (zinc finger and SCAN domain containing 18)
- ZSCAN2 (zinc finger and SCAN domain containing 2)

Set: CPC016 MCF7 24H-pq 401-10.0
